Organism: Homo sapiens
Source: Harmonizome dataset Carcinogenome Chemical Perturbation Carcinogenicity Signatures
Set type: small molecule perturbation
Association: gene-small molecule perturbation associations by differential expression of gene following small molecule perturbation
Measurement: gene expression by L1000 assay

Increased expression (19):
- AGL (amylo-alpha-1,6-glucosidase and 4-alpha-glucanotransferase)
- TLR4 (toll like receptor 4)
- PTGS2 (prostaglandin-endoperoxide synthase 2)
- ACAA1 (acetyl-CoA acyltransferase 1)
- IGHMBP2 (immunoglobulin mu DNA binding protein 2)
- WIF1 (Wnt inhibitory factor 1)
- TIMM22 (translocase of inner mitochondrial membrane 22)
- KCTD5 (potassium channel tetramerization domain containing 5)
- PACSIN3 (protein kinase C and casein kinase substrate in neurons 3)
- HMGN3 (high mobility group nucleosomal binding domain 3)
- ALKBH4 (alkB homolog 4, lysine demethylase)
- SPANXA1 (sperm protein associated with the nucleus, X-linked, family member A1)
- INPP5J (inositol polyphosphate-5-phosphatase J)
- CBR1 (carbonyl reductase 1)
- CDK6 (cyclin dependent kinase 6)
- SNRNP35 (small nuclear ribonucleoprotein U11/U12 subunit 35)
- BMS1 (BMS1 ribosome biogenesis factor)
- CT55 (cancer/testis antigen 55)
- ZGPAT (zinc finger CCCH-type and G-patch domain containing)

Decreased expression (13):
CCNB2, TES, NPDC1, TNIP1, CANT1, NSDHL, IFRD2, KRT14, HS2ST1, HSPA1A, CETN2, WASHC4, GDF15

Gene list: CRCGN017_MCF10A.WT.HP_24H:C17
acrolein 34.33 um perturbation at 24 h in MCF10A.WT.HP (Carcinogenome)
